Set: BRD-K19220233_JNK-9L_HCC515_24_h_3.33_um
Species: Homo sapiens
Database: Harmonizome dataset LINCS L1000 CMAP Signatures of Differentially Expressed Genes for Small Molecules
Set type: small molecule perturbation
Association: gene-small molecule associations by differential expression of gene following small molecule perturbation
Measurement: gene expression by L1000 assay

Increased expression (181):
NEU1, PLTP, CALB1, RSL1D1, SLC7A11, CTSB, ZFR, MCTP1, YWHAZ, ADA2, EFNB2, SLC7A7, CFB, H2BC4, CXCL14, GSTT1, MAOA, CES2, GM2A, S100A2, TKT, 1060P11.3, RNMT, KLHL24, CCDC6,
COASY, GNA13, SST, PLPP3, UPP1, ZFP36, CD52, HLA-DMA, MME, ACKR3, ANKRD12, NPC1, RRAGD, AIF1, FOLR1, CCNB1IP1, SERPINB2, H2AC6, PLAU, GLUL, PLEKHF2, SERPINF1, EPB41L3, PLEKHB2, DNTTIP2,
PDE2A, BHLHE40, GPX3, NPL, OLFM1, ITPR1, H2BC7, ALDH3A2, EPHX1, SELE, ICAM1, PRDM2, UTP14A, ANK2, CRABP2, PRKAG2, UCHL1, ELL2, CHERP, AHNAK2, SCD, EGR1, MT1E, CD86, RIOK3,
CDC42, GLS, NRIP1, MAFB, PHACTR1, MT1F, NR1D2, ATP13A3, SNN, GPR183, KIF5C, SDC4, TCN2, ASAH1, HK1, LZTS3, ATF3, USP36, CHI3L1, MMP3, RIT1, FOSL1, ZNF91, DCX, INSIG1,
UBE2C, RNASE6, TUBB2B, GPM6B, C6orf62, MIR22HG, NDRG1, DCLK1, LGALS1, VEGFA, STX1A, SCG5, APLP2, GEM, HCAR3, H2BC12L, SAT1, TENT5A, CCR1, SPEN, ADIRF, DYRK3, C2, PNMA1, RGCC,
SLC7A8, HMOX1, SH3BGRL3, VDAC1, PTN, RPL31, SDCBP, YTHDF1, SPARCL1, CD302, LAMP1, TGM4, BCL6, RAB2A, H2BC5, TPP1, FSD1, AGT, H2BC9, HSPA6, RAP2C, TTC3, ZNF264, ATP6V1C1, CCL18,
SOD2, XIST, NSMF, CXCL8, TICAM1, CA11, APOC2, FAM107A, ABHD4, BEX4, MINDY1, GNPDA1, RBM3, FASTKD5, RASA4, TSC22D3, DACH1, ATP6V0D1, PCP4, CXCL13, CCL5, CLU, TRIO, ZBTB18, CHMP1B,
PLCB3, TUBB2A, PER2, JAM2, FRS2, SOWAHC

Decreased expression (125):
PRC1, PON3, MELK, FLG, COMMD3, CCNA2, MCM4, BMI1, RAD51AP1, H1-0, DMD, TMPO, TLE4, HPGD, ERBB2, SIK1, KRT7, SLC38A2, SYNM, TBC1D4, UGP2, HPF1, COL5A2, ANP32E, OAS1,
SMC4, CMAHP, TPM2, NUP88, CENPE, CHGB, LUM, PDE4B, ALDH1A1, SPDL1, PSMG1, AMIGO2, IGFBP4, DUT, HOXB7, TCN1, FST, SLC2A10, ATP1B1, MCM3, SOSTDC1, TST, ATF5, AKAP7, TSPAN13,
PCLAF, AEBP1, NEDD9, DKK1, MBNL1, RHOBTB3, DPYSL2, NEK7, MSH2, LCN2, PAPSS2, CDC25A, DEPP1, WASHC4, IFI16, ANXA3, RYR1, DDX3Y, GABRP, KIF20A, GLRX, FANCI, MUC5B, TFAP2C, KIF11,
RAD51C, SLC25A4, GAS1, JCHAIN, KRT18, BLVRA, SLC11A2, CYB5R2, SLC12A2, RGS13, GNE, RGS2, DCN, MYH10, GTPBP8, TSPAN8, PSPH, SPTBN1, ETV1, IGSF3, STOM, ZWINT, TNFSF10, PBX1, HOXC6,
NNMT, ECD, NMI, ADGRG6, PROM1, VOPP1, CENPU, ATG3, PRPS2, PCNA, RRM2, IL20RA, CCND3, SEMA3C, LTF, AZGP1, TPM1, TOP2A, SFRP1, CADM1, DNAJC9, ADAM10, AK1, CKAP4, WNT5A
